# CPC013 A375 6H-BRD-K48716658-10.0

Organism: Homo sapiens
Source: Enrichr library LINCS L1000 Chem Pert
Set type: genes differentially expressed after treatment with a drug or compound
Resource: https://clue.io/

Up-regulated or higher (46):
ACVR1B, ADRB3, ARG2, BCL7A, BHLHE40, C2CD5, CADM4, CD4, CD80, CDK10, CPNE6, DAXX, DECR2, DICER1, ECEL1, GGCX, HSPA13, ITIH4, KCNK7, KIF18B, MAP2K2, MEIS3P1, MT1G, MTMR7, NBR1,
NCR3, NFIB, NPR2, NPRL3, NR0B1, NR0B2, NRIP3, PIGF, RAB11B, RARB, RASA1, REEP4, SYNRG, TNFRSF25, WASHC3, ZNF783, ZNF787, ZNF79, ZNHIT2, ZNHIT3, ZNHIT6

Down-regulated or lower (34):
- CHD8 (chromodomain helicase DNA binding protein 8)
- ARHGAP26 (Rho GTPase activating protein 26)
- ARRB2 (arrestin beta 2)
- CIB2 (calcium and integrin binding family member 2)
- COPZ2 (coat protein complex I subunit zeta 2)
- EFNA4 (ephrin A4)
- POP4 (POP4 ribonuclease P/MRP subunit)
- PRDX6 (peroxiredoxin 6)
- HTR5A (5-hydroxytryptamine receptor 5A)
- CAPN10 (calpain 10)
- CCL5 (C-C motif chemokine ligand 5)
- DSG2 (desmoglein 2)
- HEMK1 (HemK methyltransferase 1, mitochondrial release factors N(5)-glutamine)
- CTAG2 (cancer/testis antigen 2)
- CALU (calumenin)
- ACAA1 (acetyl-CoA acyltransferase 1)
- PLSCR1 (phospholipid scramblase 1)
- SFRP1 (secreted frizzled related protein 1)
- RAB3GAP1 (RAB3 GTPase activating protein catalytic subunit 1)
- NAXD (NAD(P)HX dehydratase)
- AAK1 (AP2 associated kinase 1)
- B3GALT1 (beta-1,3-galactosyltransferase 1)
- HNRNPH2 (heterogeneous nuclear ribonucleoprotein H2)
- ALOX5 (arachidonate 5-lipoxygenase)
- ALX3 (ALX homeobox 3)
- DNMT1 (DNA methyltransferase 1)
- CENPS (centromere protein S)
- APOA1 (apolipoprotein A1)
- MELK (maternal embryonic leucine zipper kinase)
- DNTTIP2 (deoxynucleotidyltransferase terminal interacting protein 2)
- AASS (aminoadipate-semialdehyde synthase)
- ANGPTL2 (angiopoietin like 2)
- HOXA10 (homeobox A10)
- EIF4B (eukaryotic translation initiation factor 4B)
